Organism: Homo sapiens
Source: Harmonizome dataset LINCS L1000 CMAP Signatures of Differentially Expressed Genes for Small Molecules
Set type: small molecule perturbation
Association: gene-small molecule associations by differential expression of gene following small molecule perturbation
Measurement: gene expression by L1000 assay

Increased expression (55):
- WFDC2 (WAP four-disulfide core domain 2)
- H1-2 (H1.2 linker histone, cluster member)
- AKR1C1 (aldo-keto reductase family 1 member C1)
- SYNE2 (spectrin repeat containing nuclear envelope protein 2)
- IFI27 (interferon alpha inducible protein 27)
- DDIT4 (DNA damage inducible transcript 4)
- AKR1C3 (aldo-keto reductase family 1 member C3)
- SQSTM1 (sequestosome 1)
- SGK1 (serum/glucocorticoid regulated kinase 1)
- SULT1A1 (sulfotransferase family 1A member 1)
- SELENBP1 (selenium binding protein 1)
- INSIG1 (insulin induced gene 1)
- AKR1C2 (aldo-keto reductase family 1 member C2)
- NUPR1 (nuclear protein 1, transcriptional regulator)
- TRIM2 (tripartite motif containing 2)
- DEPP1 (DEPP autophagy regulator 1)
- FOXO3 (forkhead box O3)
- HBP1 (HMG-box transcription factor 1)
- HMGCS1 (3-hydroxy-3-methylglutaryl-CoA synthase 1)
- ABHD3 (abhydrolase domain containing 3, phospholipase)
- FTH1 (ferritin heavy chain 1)
- NRIP1 (nuclear receptor interacting protein 1)
- RNASE1 (ribonuclease A family member 1, pancreatic)
- SESN1 (sestrin 1)
- HERPUD1 (homocysteine inducible ER protein with ubiquitin like domain 1)
- NFKBIA (NFKB inhibitor alpha)
- RBM47 (RNA binding motif protein 47)
- NPC2 (NPC intracellular cholesterol transporter 2)
- TSPAN7 (tetraspanin 7)
- RAP1GAP (RAP1 GTPase activating protein)
- CFD (complement factor D)
- CENPE (centromere protein E)
- SULT1A2 (sulfotransferase family 1A member 2)
- GPNMB (glycoprotein nmb)
- GLRX (glutaredoxin)
- TMT1A (thiol methyltransferase 1A)
- SERPINF1 (serpin family F member 1)
- CCNG2 (cyclin G2)
- CAPG (capping actin protein, gelsolin like)
- VAT1 (vesicle amine transport 1)
- IGFBP2 (insulin like growth factor binding protein 2)
- SOX4 (SRY-box transcription factor 4)
- ERBB3 (erb-b2 receptor tyrosine kinase 3)
- HPGD (15-hydroxyprostaglandin dehydrogenase)
- CSTA (cystatin A)
- ARMCX3 (armadillo repeat containing X-linked 3)
- TFPI (tissue factor pathway inhibitor)
- UBE2B (ubiquitin conjugating enzyme E2 B)
- 1060P11.3
- TSC22D3 (TSC22 domain family member 3)
- TNFSF10 (TNF superfamily member 10)
- PIK3C2B (phosphatidylinositol-4-phosphate 3-kinase catalytic subunit type 2 beta)
- MAOA (monoamine oxidase A)
- ASRGL1 (asparaginase and isoaspartyl peptidase 1)
- MFAP5 (microfibril associated protein 5)

Decreased expression (70):
- PTGS2 (prostaglandin-endoperoxide synthase 2)
- ODC1 (ornithine decarboxylase 1)
- EGR2 (early growth response 2)
- DUSP6 (dual specificity phosphatase 6)
- UCK2 (uridine-cytidine kinase 2)
- EPHA2 (EPH receptor A2)
- RGS2 (regulator of G protein signaling 2)
- EREG (epiregulin)
- EGR3 (early growth response 3)
- DUSP4 (dual specificity phosphatase 4)
- ID4 (inhibitor of DNA binding 4)
- FJX1 (four-jointed box kinase 1)
- POLR2H (RNA polymerase II, I and III subunit H)
- WDR43 (WD repeat domain 43)
- FOSB (FosB proto-oncogene, AP-1 transcription factor subunit)
- SOX9 (SRY-box transcription factor 9)
- TFF1 (trefoil factor 1)
- DPH2 (diphthamide biosynthesis 2)
- SPRY2 (sprouty RTK signaling antagonist 2)
- F3 (coagulation factor III, tissue factor)
- TNFRSF12A (TNF receptor superfamily member 12A)
- PHLDA2 (pleckstrin homology like domain family A member 2)
- NELL2 (neural EGFL like 2)
- GRWD1 (glutamate rich WD repeat containing 1)
- GEM (GTP binding protein overexpressed in skeletal muscle)
- PRR7 (proline rich 7, synaptic)
- PUS7 (pseudouridine synthase 7)
- NOLC1 (nucleolar and coiled-body phosphoprotein 1)
- ITGA6 (integrin subunit alpha 6)
- SLC6A14 (solute carrier family 6 member 14)
- NCBP2 (nuclear cap binding protein subunit 2)
- TSEN2 (tRNA splicing endonuclease subunit 2)
- MYC (MYC proto-oncogene, bHLH transcription factor)
- PLAUR (plasminogen activator, urokinase receptor)
- BAG2 (BAG cochaperone 2)
- NOC3L (NOC3 like DNA replication regulator)
- TRIB2 (tribbles pseudokinase 2)
- KCNN4 (potassium calcium-activated channel subfamily N member 4)
- TM4SF1 (transmembrane 4 L six family member 1)
- GNL3 (G protein nucleolar 3)
- NR4A2 (nuclear receptor subfamily 4 group A member 2)
- COTL1 (coactosin like F-actin binding protein 1)
- HBEGF (heparin binding EGF like growth factor)
- PPRC1 (PPARG related coactivator 1)
- ANXA1 (annexin A1)
- INPP1 (inositol polyphosphate-1-phosphatase)
- DDX21 (DExD-box helicase 21)
- PSMD2 (proteasome 26S subunit ubiquitin receptor, non-ATPase 2)
- BOP1 (BOP1 ribosomal biogenesis factor)
- TMEM158 (transmembrane protein 158)
- SLC25A32 (solute carrier family 25 member 32)
- WDR3 (WD repeat domain 3)
- NOP16 (NOP16 nucleolar protein)
- PNO1 (partner of NOB1 homolog)
- RRS1 (regulator of ribosome synthesis 1)
- SNAI2 (snail family transcriptional repressor 2)
- NME1 (NME/NM23 nucleoside diphosphate kinase 1)
- AMIGO2 (adhesion molecule with Ig like domain 2)
- UAP1 (UDP-N-acetylglucosamine pyrophosphorylase 1)
- FOSL1 (FOS like 1, AP-1 transcription factor subunit)
- PHLDA1 (pleckstrin homology like domain family A member 1)
- TWNK (twinkle mtDNA helicase)
- LIF (LIF interleukin 6 family cytokine)
- DUSP7 (dual specificity phosphatase 7)
- G0S2 (G0/G1 switch 2)
- SRM (spermidine synthase)
- CDC25A (cell division cycle 25A)
- S100P (S100 calcium binding protein P)
- SEH1L (SEH1 like nucleoporin)
- IER3 (immediate early response 3)

Gene list: BRD-U43867373_-666_HT29_6.0_h_10.0_um
